Organism: Homo sapiens
Source: Enrichr library Sciplex Drug Perturbation Signatures 2025
Set type: genes differentially expressed after treatment with a drug or compound
Resource: https://jaspar.elixir.no/

Up-regulated or higher (500):
AAK1, ABL2, ABTB2, ACSF2, ACTN4, ADAM10, ADGRG6, AFF1, AFF4, AGFG1, AHNAK, AKAP13, AKR1B1, AKR1C2, ALDH1A2, ALPK2, AMN1, ANKRD33B, ANO6, ANTXR1, ANXA1, AOPEP, APBB2, APEH, APLP2,
AREG, ARHGAP12, ARHGAP18, ARHGAP35, ARHGAP9, ARID5B, ASCC1, ATAD1, ATP2B1, ATP2B4, ATP5F1A, ATP5F1B, ATP6V0D1, ATP8B1, ATXN1, ATXN2, B2M, BABAM2, BCAM, BCL2L1, BLTP1, BMAL2, BMERB1, BSG, C2CD3,
CACNB4, CACNG7, CACUL1, CADM1, CADM2, CALM1, CALR, CAMK1D, CARMIL1, CAV1, CAVIN1, CCDC186, CCDC47, CCDC88A, CCNYL1, CD46, CD59, CD70, CD81, CDC42BPA, CDC42SE2, CDC50A, CDK6, CDPF1, CEMIP2,
CEP126, CERCAM, CHD4, CHORDC1, CHST11, CKB, CLCN3, CLEC16A, CLPTM1, CLTC, CLU, CNTN1, COL26A1, COL5A2, COX5B, COX6A1, CPEB4, CPM, CRIM1, CTSA, CTSD, CXXC1, CYB5B, CYB5R3, CYP24A1,
CYTH1, DAD1, DAPK1, DCBLD2, DCTN2, DDHD1, DDOST, DDX18, DDX52, DENND4A, DENND5A, DHRS2, DHX29, DKK1, DNAAF3, DNAJC1, DNM3, DOCK4, DPYSL2, DSPP, DST, DUSP5, DZIP3, ECHDC1, EEA1,
EFHC1, EFNA5, EGFL7, EGFR, EGLN3, EIF4G3, EIF5B, ELOVL6, EML2, EML4, EML6, ENAH, ENOX1, EPC1, EREG, ERGIC1, ESYT1, EVL, EXOC6B, EXT1, EXTL3, EYA4, FAM227A, FAM81A, FAT1,
FBN2, FBXL18, FBXL20, FGA, FGD6, FGF13, FLNA, FLRT3, FMNL2, FNBP1, FNDC3B, FOXO1, FOXP1, FRMD5, FRYL, GALNT6, GATAD2B, GDA, GDE1, GLI2, GLIS3, GLS2, GMCL1, GNAI2, GPAA1,
GPAT3, GPBP1, GPC6, GPRC5A, GRB2, GREM2, GRN, GSK3B, GSN, GSR, GSTK1, GSTP1, GTF2IRD1, GTF3C1, GULP1, H3-3B, HADHA, HERC4, HIBADH, HIF1A, HIVEP3, HKDC1, HPGD, HS2ST1, HSP90B1,
HUS1, IDH1, IGF1R, IGF2BP2, IGF2BP3, IGF2R, IL18, IMMP2L, INPP4B, IQCJ-SCHIP1, ITGA3, ITGAV, ITGB1, ITM2B, JAZF1, KDM5B, KIAA0319, KIF1B, KIF2A, KLF7, KLHDC10, KLHL29, KMT2C, KRT18, KRT19,
KRT8, KTN1, KYNU, LAMA4, LAMP2, LANCL1, LAPTM4A, LBR, LGR4, LIMA1, LIMCH1, LPCAT3, LRPAP1, LUZP1, MACF1, MACROD2, MAML2, MAP1B, MAP3K1, MAPT, MARCKS, MAVS, MAX, MBNL1, MED13L,
MEIS2, METAP2, MFGE8, MICU1, MIDEAS, MINDY2, MLEC, MLLT3, MMAB, MXI1, MYCBP2, MYH9, MYO1B, MYO1E, MYOF, NCEH1, NCOA7, NDRG1, NECTIN3, NEDD4L, NEDD8, NFAT5, NFKBIZ, NHS, NIBAN2,
NME7, NR3C1, NR5A2, NR6A1, NRCAM, NRG1, NSMCE2, NTN4, NUCB1, NUDCD3, NXN, OAZ1, OS9, OSBPL1A, P4HB, PABPC1, PAPSS2, PARD6B, PAWR, PBX1, PCDH9, PCLO, PCYOX1, PDE3A, PDE4B,
PDE4D, PDK4, PDLIM5, PDZD8, PFKFB3, PGRMC2, PHF3, PHLDB2, PICALM, PIGM, PIP5K1A, PITRM1, PKM, PLD3, PLOD2, PM20D1, PNMA2, POLR2L, POU2F1, PPARG, PPFIBP1, PPM1D, PPM1E, PPM1G, PPME1,
PRAG1, PRKAG2, PRKCB, PRKCI, PRKCSH, PRSS23, PRXL2A, PTBP3, PTEN, PTP4A2, PTPN14, PTPN4, PTPRS, PTRH2, PUM1, RAB11FIP1, RAB31, RABGAP1L, RAD51B, RALGAPA2, RAPGEF2, RARS2, RASAL2, RASSF3, RB1CC1,
RBM20, RBMS1, RBMS2, RDX, RERE, RFK, RIMS2, RNF13, RNF220, RNF24, RNFT2, ROBO1, ROCK2, RORA, RPL11, RPL18, RPL27, RPL8, RPLP2, RPS15, RPS2, RPS27, RPS3, RPS5, RPS6KB1,
RSPO3, RTN2, RTN3, RTN4, RTTN, S100A6, SAMD12, SAMD4B, SAMD5, SATB2, SCGB1D1, SDHA, SDK1, SEC31A, SEL1L, SEMA3C, SEPTIN11, SERPINE1, SFMBT2, SFTPA2, SGMS1, SHC1, SHROOM3, SKAP2, SLC16A3,
SLC25A5, SLC27A2, SLC2A3, SLC35D4, SLC35F3, SLC38A1, SLC38A10, SLC38A2, SLCO3A1, SLIT3, SLMAP, SLX4IP, SMAD2, SMAD3, SMYD3, SOCS6, SORT1, SOX6, SPRED2, SPTBN1, SRGAP1, SRPK2, SSBP2, ST6GALNAC3, STAT1,
STAT3, STAT4, STIP1, STRN3, SYT1, TANC1, TANC2, TAX1BP1, TBC1D9, TCF7L2, TEAD1, TENM3, TFPI2, TGFB2, TGFBI, TGFBR2, TGFBR3, TGIF1, TGM2, TGOLN2, TIMP2, TLN1, TM7SF2, TMBIM6, TMCC1,
TMCO1, TMEM123, TMEM230, TMTC2, TNFRSF21, TNFSF9, TNIK, TOM1L2, TPI1, TPM3, TPR, TRIM2, TRIO, TSC1, TTC1, TTLL7, TUFM, TXNRD1, TYW1B, UACA, UBA1, UBE2B, UBE2H, UBE2K, UNC5D,
UQCRH, URB1, UROS, USB1, USP40, USP49, USP9X, UTRN, UVRAG, VDAC2, VEZT, VMP1, VPS13A, VPS72, WNT7B, WWC1, WWC2, WWC3, WWP2, YWHAB, ZDHHC14, ZFP36L1, ZHX3, ZMYND8, ZNF217

Down-regulated or lower (500):
ZBTB20, QRICH1, WWP1, ATXN7L1, NFIA, CFLAR, COP1, PRRC2B, KIF18B, RARRES1, ADAMTS10, CSE1L, FTL, SMC4, SHANK2, RBMX, PPP2R5E, PLEKHA6, CACNA1D, BAIAP2L1, RNF19A, SUPT16H, SIPA1L3, MKI67, IGF2BP1,
NUMB, SLC3A2, GPX2, PER2, ETV6, NEK7, TMEM65, SHLD1, SLA2, FCHSD2, CCDC138, DIP2B, SFXN5, NEO1, CEP112, TOP2A, ABCC3, ABCC2, IQGAP2, LUC7L, CD44, PDE8A, KRT7, PIAS1, RPS8,
TTC28, HDLBP, IARS1, DYM, MYADM, KAT6B, IQGAP1, ALDH3A1, ARID1B, MPHOSPH9, CLIP1, ATAD2, USP47, USP24, TNFRSF1A, KNTC1, CCAR1, TACC1, DIS3L2, VPS13B, TM4SF20, SEPTIN9, SLC12A2, SYNE2, AATF,
PHGDH, MIS18BP1, BMPR2, RPTOR, TP53, MCU, GMDS, NFATC3, DUSP16, WNK1, SENP6, MSI2, ZSWIM6, FNBP4, SLC7A5, CREBBP, FANCI, WDHD1, SKIL, RBM33, ENOSF1, YWHAE, TKT, FBXL17, THSD4,
EEF1D, HGSNAT, HSPD1, SETBP1, RBL1, STIL, SUCLG2, SH3RF1, FBXO17, VPS35L, NCAPG2, PDS5A, ELMO1, KDELR1, HSPA9, PPIG, PIK3CB, PLEC, NCOA2, TASOR2, CATSPERB, GRAMD1A, CUX1, ERC1, MTA3,
PATJ, PDIA3, TNS3, ARHGEF28, EHMT1, DHDDS, PON2, MGST1, TPM4, ZNF704, PDE10A, WWTR1, DOCK1, PRKDC, TRPM7, OSBPL10, GCLC, NF1, TMEM156, PDE7A, JMJD1C, AVEN, NOP58, GPR135, ZCCHC7,
WDFY3, NOSTRIN, POGZ, BRCA1, SCAPER, LGALS12, MCM4, HIP1, SPATS2, MLPH, TCF25, UNK, AKR1C3, STX8, IER5L, MGLL, YLPM1, CHD3, OSGIN2, ATE1, EXOC6, FAM177A1, IGFBP4, BRIP1, CELF1,
PBRM1, RNF213, MUC5B, DCAKD, KIF4A, HSP90AA1, KIF11, RPRD2, BMPR1A, ANXA2, YWHAZ, SLC25A2, KANK1, UPF3B, RPL13A, UBTF, CNTNAP3B, DSTN, ECE1, NCKAP1, PRR11, RAP1B, ANKRD44, NETO2, POLK,
TANGO6, SLC23A1, GPCPD1, FBXO34, CYP20A1, MYO10, ST7L, PTPRM, SYNRG, TMOD3, BAZ1B, EPC2, KDM3B, NFX1, FHIT, NSD1, CNTLN, MUSK, RBM39, PCDHB16, IKBIP, RBM6, CHD9, ABCC1, TRIM44,
EVA1C, TFPI, RAB3GAP2, QSER1, CLDN2, MEGF9, RBFOX3, HIPK2, RIN2, ASH1L, MLXIP, MTCH2, RAB10, ARHGAP11B, UBR5, DUSP4, CENPF, MUC5AC, COMMD10, INO80, ANKRD11, FAM107B, PAPPA, UBE3C, ATAD5,
CNNM1, GRAMD1B, PRRC2C, NHSL1, ZNF609, TTC27, PLCH1, LRP5, RNF145, YWHAQ, DIAPH2, GEN1, IMMT, BLTP3B, PACSIN2, MYO19, CNTNAP3, ABR, FBXW4, PDIA4, TLK2, PAFAH1B1, PSEN1, FAM193A, SRSF4,
CACNA2D1, CUEDC1, HLCS, EZR, HNRNPU, SLF2, HNRNPUL1, CP, ARID2, CEP128, PHACTR4, VCAN, EGLN1, CKAP4, MIA2, STK39, GCLM, ATP1B3, ITGB5, FMN1, CPLX2, RFWD3, METTL16, LPAR1, TAF15,
CDKAL1, USO1, CENPP, STK24, HSPA8, CTBP2, LRIF1, GGNBP2, EIF4B, HDGF, NIPSNAP2, PFN1, TMEM117, CSGALNACT1, LPGAT1, PDE7B, CENPE, AK1, SLC39A11, NUP98, ZNF644, PPIB, BIRC6, SH3D19, CERS6,
PPP6R2, NSD2, YEATS2, DHRS3, SRRM2, CBX5, SLC22A3, MYO5C, GAPDH, NUCKS1, CDR2, ALDH3B1, PACS1, LIMD1, SFPQ, LRMDA, THSD7A, SSH2, HP1BP3, BRD4, KRT81, ELF2, DGKG, PTBP2, GOLPH3L,
CKAP5, MTHFD1L, SH3PXD2A, GTF3C2, SEPTIN6, LPP, ARSD, WDR33, MTUS1, RPH3AL, AGR2, AKR1C1, ATRX, CDC27, WWOX, SAE1, LARGE1, TUBA1B, GNPDA1, UBA2, TOM1L1, MAP3K20, OPA3, ZNF638, SANBR,
KIF13B, TPX2, ZNF207, RAPH1, VIM, DIAPH3, ERCC6L2, PRKCA, ASXL1, MAP7, MPZL1, EHBP1, GALNT15, DDX46, FCGBP, TBC1D8, LASP1, XIAP, CA12, SHTN1, TNRC18, ABCC4, RBM3, NEDD4, KIF14,
IPO9, GCNT2, HJURP, TET3, IGSF11, MED13, RC3H2, CD99L2, FADS2, CYRIB, LRP10, ATP2A2, NUP107, FTO, NCOA1, ZRANB3, ENO1, SHLD2, DOCK10, ASPM, PUS7, SPACA6, BCAS3, ST6GAL2, GPATCH8,
TTC17, AGAP1, KPNB1, PMEPA1, GLG1, PTK2, USP34, R3HDM1, PTPN12, ITFG2, MYO18A, BRAF, TFCP2, ACACA, POLA1, TAOK1, ASAP1, XPO1, MCPH1, VTI1A, KIAA1549, TUBB, DNMT1, ZNF33A, CTSL,
RBPMS, RRM1, PLD5, NEIL3, RICTOR, RBM47, SLC7A11, TACC2, FOXK1, PSMD5, OPHN1, SMIM44, DIS3L, GOSR1, TMSB10, ZNF280D, TAF1, RPS19, KANSL1, ECPAS, CDK12, HGD, CCND1, BAZ2B, AKR1B10,
PCNX1, PLEKHA5, ANXA4, CDCA2, MYO1D, S100A4, ZNRF3, FN1, GTF2I, FANCA, CALD1, KIF13A, NAP1L4, NCOR1, IPO7, LRRC23, RHPN2, BTBD7, PHC3, PRC1, TCF12, SMC5, POLR2A, DNM1, KMT5B

Set: A549 DACINOSTAT 10NM 24H
